# LJP008 A375 24H-PFI-1-10

Organism: Homo sapiens
Source: Enrichr library LINCS L1000 Chem Pert
Set type: genes differentially expressed after treatment with a drug or compound
Resource: https://clue.io/

Up-regulated or higher (99):
- MAP1B (microtubule associated protein 1B)
- H2BC12 (H2B clustered histone 12)
- RPS4Y1 (ribosomal protein S4 Y-linked 1)
- DUSP10 (dual specificity phosphatase 10)
- DSP (desmoplakin)
- EPHA3 (EPH receptor A3)
- PEG10 (paternally expressed 10)
- CD24 (CD24 molecule)
- H2BC6 (H2B clustered histone 6)
- BNIP3L (BCL2 interacting protein 3 like)
- SPTSSA (serine palmitoyltransferase small subunit A)
- CXCL2 (C-X-C motif chemokine ligand 2)
- GDI1 (GDP dissociation inhibitor 1)
- ZFP36 (ZFP36 zinc finger CCCH-type)
- TXNRD1 (thioredoxin reductase 1)
- VCL (vinculin)
- SFRP4 (secreted frizzled related protein 4)
- BIK (BCL2 interacting killer)
- MVP (major vault protein)
- CCDC85B (coiled-coil domain containing 85B)
- CCDC92 (coiled-coil domain containing 92)
- CDKN1A (cyclin dependent kinase inhibitor 1A)
- RUBCNL (rubicon like autophagy enhancer)
- H1-2 (H1.2 linker histone, cluster member)
- LAGE3 (L antigen family member 3)
- CENPE (centromere protein E)
- EEF1A2 (eukaryotic translation elongation factor 1 alpha 2)
- GPX2 (glutathione peroxidase 2)
- GALC (galactosylceramidase)
- ID2 (inhibitor of DNA binding 2)
- ABCA1 (ATP binding cassette subfamily A member 1)
- BBLN (bublin coiled coil protein)
- AKR1B10 (aldo-keto reductase family 1 member B10)
- PNKP (polynucleotide kinase 3'-phosphatase)
- CAPG (capping actin protein, gelsolin like)
- SIK1 (salt inducible kinase 1)
- NQO1 (NAD(P)H quinone dehydrogenase 1)
- MYO6 (myosin VI)
- CCNG2 (cyclin G2)
- TCL1A (TCL1 family AKT coactivator A)
- NR3C1 (nuclear receptor subfamily 3 group C member 1)
- SRSF11 (serine and arginine rich splicing factor 11)
- E2F2 (E2F transcription factor 2)
- AHNAK2 (AHNAK nucleoprotein 2)
- H2BC5 (H2B clustered histone 5)
- TFF3 (trefoil factor 3)
- CDH1 (cadherin 1)
- IDS (iduronate 2-sulfatase)
- ZBTB18 (zinc finger and BTB domain containing 18)
- AMIGO2 (adhesion molecule with Ig like domain 2)
- SERPINF1 (serpin family F member 1)
- WASHC4 (WASH complex subunit 4)
- LGMN (legumain)
- GADD45B (growth arrest and DNA damage inducible beta)
- PBX3 (PBX homeobox 3)
- NR4A3 (nuclear receptor subfamily 4 group A member 3)
- CXADR (CXADR cell adhesion molecule)
- POLG2 (DNA polymerase gamma 2, accessory subunit)
- LCN2 (lipocalin 2)
- MMP1 (matrix metallopeptidase 1)
- RASSF2 (Ras association domain family member 2)
- SAT1 (spermidine/spermine N1-acetyltransferase 1)
- H2BC12L (H2B clustered histone 12 like)
- ZBTB35 (zinc finger and BTB domain containing 35)
- ATF3 (activating transcription factor 3)
- UBE2S (ubiquitin conjugating enzyme E2 S)
- ATP2A3 (ATPase sarcoplasmic/endoplasmic reticulum Ca2+ transporting 3)
- RTN3 (reticulon 3)
- CAV1 (caveolin 1)
- PLAU (plasminogen activator, urokinase)
- LGALS3 (galectin 3)
- ALCAM (activated leukocyte cell adhesion molecule)
- H2AC6 (H2A clustered histone 6)
- DDX3Y (DEAD-box helicase 3 Y-linked)
- WDTC1 (WD and tetratricopeptide repeats 1)
- GREM1 (gremlin 1, DAN family BMP antagonist)
- GPNMB (glycoprotein nmb)
- CFLAR (CASP8 and FADD like apoptosis regulator)
- IFI6 (interferon alpha inducible protein 6)
- VAT1 (vesicle amine transport 1)
- GOLGA8H (golgin A8 family member H)
- LAMP5 (lysosome associated membrane protein 5)
- COX6A1 (cytochrome c oxidase subunit 6A1)
- MAN1A1 (mannosidase alpha class 1A member 1)
- PLS1 (plastin 1)
- MGP (matrix Gla protein)
- SERPINB1 (serpin family B member 1)
- EFNB2 (ephrin B2)
- LHFPL6 (LHFPL tetraspan subfamily member 6)
- CAV2 (caveolin 2)
- G6PD (glucose-6-phosphate dehydrogenase)
- OLFM4 (olfactomedin 4)
- TUBA1A (tubulin alpha 1a)
- BNIP3 (BCL2 interacting protein 3)
- ADIRF (adipogenesis regulatory factor)
- CEMIP2 (cell migration inducing hyaluronidase 2)
- RABGAP1 (RAB GTPase activating protein 1)
- PCDH9 (protocadherin 9)
- FOSB (FosB proto-oncogene, AP-1 transcription factor subunit)

Down-regulated or lower (67):
AQP3, BCAT1, BST2, CA12, CLPX, COL3A1, COL4A1, COL4A2, CYP4B1, EBNA1BP2, EFS, ESR1, FAM30A, FCER1A, FKBP11, GOLM1, GPR171, GRWD1, HLA-DMA, HLA-DPA1, HLA-DQA1, HLA-DQB1, HMGCS2, HPGD, HSPB1,
IFITM2, IFITM3, IFRD2, IL1R2, ITK, JADE2, KCND3, KLF9, KRT17, LPL, LTF, MAGEA6, MAL, MECOM, MOK, MPPED2, NDRG2, NME4, PCOLCE, PDZK1, PLP1, POLE2, PON3, PRKCH, PSMB8,
PTX3, PYCR1, RPS11, S100A12, SCGB1D2, SCUBE2, SFRP1, SLC27A2, SORBS3, SPR, TLR4, TM4SF1, TRBC1, TSPAN4, XIST, YME1L1, ZNF22
